Organism: Homo sapiens
Source: Harmonizome dataset LINCS L1000 CMAP Signatures of Differentially Expressed Genes for Small Molecules
Set type: small molecule perturbation
Association: gene-small molecule associations by differential expression of gene following small molecule perturbation
Measurement: gene expression by L1000 assay

Increased expression (61):
S100A2, CEBPD, GADD45B, G0S2, HBP1, AMIGO2, PSAP, KLK8, LDLR, KRT6A, VCAN, FOXO3, GADD45A, MUC16, DUSP4, SCGB2A1, MYC, S100P, ANXA1, NPC1, DUSP1, ARHGEF3, EDN3, GNLY, AKR1C3,
CD55, HMOX1, KCTD12, BHLHE40, CBLB, TM4SF1, IFI27, ARL4C, ASPH, SEMA3C, TSC22D3, CRABP2, GCLC, TGFBI, FXYD3, SPARC, XIST, XCL1, ZFP36L1, SCGB1D2, HP, IL1R1, DHCR24, SELENOP, TNFSF10,
RB1CC1, IFI16, 1060P11.3, CSTA, IPO13, CDKN1B, KLK6, TXNL4B, ETV1, HERPUD1, CCNG2

Decreased expression (32):
- ACOT9 (acyl-CoA thioesterase 9)
- APOO (apolipoprotein O)
- ASS1 (argininosuccinate synthase 1)
- C6orf62 (chromosome 6 open reading frame 62)
- CBR3 (carbonyl reductase 3)
- CDC25A (cell division cycle 25A)
- CDKN2A (cyclin dependent kinase inhibitor 2A)
- CDKN2C (cyclin dependent kinase inhibitor 2C)
- CREB1 (cAMP responsive element binding protein 1)
- DKK1 (dickkopf Wnt signaling pathway inhibitor 1)
- DNAJC12 (DnaJ heat shock protein family (Hsp40) member C12)
- GAL (galanin and GMAP prepropeptide)
- HOXC10 (homeobox C10)
- IGHD (immunoglobulin heavy constant delta)
- IGKC (immunoglobulin kappa constant)
- IGKV1-5 (immunoglobulin kappa variable 1-5)
- KPNA2 (karyopherin subunit alpha 2)
- MAP7 (microtubule associated protein 7)
- NTRK2 (neurotrophic receptor tyrosine kinase 2)
- PCSK1 (proprotein convertase subtilisin/kexin type 1)
- PDPN (podoplanin)
- PRDX4 (peroxiredoxin 4)
- RRS1 (regulator of ribosome synthesis 1)
- SESN1 (sestrin 1)
- SIRT3 (sirtuin 3)
- SLC1A4 (solute carrier family 1 member 4)
- SMCO4 (single-pass membrane protein with coiled-coil domains 4)
- SORL1 (sortilin related receptor 1)
- TMEM176B (transmembrane protein 176B)
- TUBB2A (tubulin beta 2A class IIa)
- VAMP8 (vesicle associated membrane protein 8)
- YWHAE (tyrosine 3-monooxygenase/tryptophan 5-monooxygenase activation protein epsilon)

Gene set: BRD-K40175214_torin-1_MDAMB231_3_h_3.33_um
